Organism: Homo sapiens
Source: Enrichr library LINCS L1000 Chem Pert
Set type: genes differentially expressed after treatment with a drug or compound
Resource: https://clue.io/

Up-regulated or higher (194):
RHOV, EP300, ARHGAP28, SUB1, ASXL2, OAT, LST1, APEH, APBB2, CACNA1C, ADRA1A, CCND1, LOXL1, AP1M2, ACAA2, CD81, CD86, B3GALT1, PNLIPRP2, PMPCA, CDKN2D, NR2F6, DCAF11, DIPK2B, SIRT3,
BIRC2, ASMTL, CGGBP1, MPC2, OGT, CD4, IL16, AKR1A1, RAC2, DECR2, RBMX, CENPM, ALOX5AP, EDEM3, ERAP1, ASIC2, RNMT, CALM3, SZRD1, HLA-C, COL19A1, GAS2, PDIA3, C11ORF48, DDX31,
CCR9, XYLB, AASS, TLCD3A, CHRNA9, HERC6, FLJ42627, SH3BP5, CCDC106, GLP2R, ERAL1, CAPZA2, CD84, PLS1, ADH5, FN1, CTTN, SPDL1, CLN3, ITGB3, FAIM, CRAT, HEBP1, HNRNPH2, BGN,
GOLGA2, CD40, AHNAK, DNASE1L1, ITSN2, FAM149B1, HSD17B11, BAZ2A, INTS3, IL21R, NPBWR2, ARHGEF3, ARHGAP22, ARID4B, PACRG, ATP6V1E1, MIR9-1HG, BAP1, DR1, RARB, VAMP3, AMZ2, PKP3, CEP85, PAX4,
PTPRJ, NKAPD1, HSP90B1, TMEM59L, CTBS, ATF4, ALDH3A1, HNF4G, TBXA2R, ATP11A, ATOH1, CAPN6, KIRREL1, DNAI2, AHSA1, EPHA7, CDC40, CDX1, AKT1, KCNJ12, ASB4, DYNC1LI1, CCHCR1, MYO1F, BMP15,
ETV2, GYG2, GRM1, ARHGEF15, CREB1, ST3GAL6, ZC3H7B, FBL, CALM1, PMM2, ATG9A, CAT, ERLIN1, ZNF451, CARMIL1, GTF2H3, EBAG9, ALDOB, FDFT1, APOE, GPR22, BNC2, HLTF, DBH, HEMK1,
CRYGA, HLF, NOTCH1, ARID3B, MELK, NUP214, TCP11L1, JAK3, LYRM1, COPZ2, PRKAG2, DICER1, AKIRIN2-AS1, PPARG, SPACA9, BBS4, TCERG1, PMP22, ANKRD12, EPS8, PTK2B, AKAP13, PLCE1, MPIG6B, CEP97,
HTR5A, COL1A1, CDHR1, CREB3L1, CHMP1B, CCDC144A, VWA7, VAV3, SNHG20, ENDOU, BET1, PHGDH, STIMATE, ABCA4, APMAP, GAP43, APOA1, LOC389906, ATP6V0E1

Down-regulated or lower (126):
- AASDHPPT (aminoadipate-semialdehyde dehydrogenase-phosphopantetheinyl transferase)
- ABCF3 (ATP binding cassette subfamily F member 3)
- ACOT7 (acyl-CoA thioesterase 7)
- ADI1 (acireductone dioxygenase 1)
- ADO (2-aminoethanethiol dioxygenase)
- AGBL3 (AGBL carboxypeptidase 3)
- AKTIP (AKT interacting protein)
- AOX1 (aldehyde oxidase 1)
- AP3S2 (adaptor related protein complex 3 subunit sigma 2)
- ARFIP1 (ARF interacting protein 1)
- ARHGEF12 (Rho guanine nucleotide exchange factor 12)
- ARHGEF18 (Rho/Rac guanine nucleotide exchange factor 18)
- ASPM (assembly factor for spindle microtubules)
- ATP6V0A2 (ATPase H+ transporting V0 subunit a2)
- ATP6V1D (ATPase H+ transporting V1 subunit D)
- BAD (BCL2 associated agonist of cell death)
- BCAT1 (branched chain amino acid transaminase 1)
- BCL7A (BAF chromatin remodeling complex subunit BCL7A)
- BEX4 (brain expressed X-linked 4)
- BLOC1S1 (biogenesis of lysosomal organelles complex 1 subunit 1)
- BMP1 (bone morphogenetic protein 1)
- BRCA1 (BRCA1 DNA repair associated)
- BZW1 (basic leucine zipper and W2 domains 1)
- CALM1 (calmodulin 1)
- CAMLG (calcium modulating ligand)
- CAPRIN2 (caprin family member 2)
- CCPG1 (cell cycle progression 1)
- CETP (cholesteryl ester transfer protein)
- CHKA (choline kinase alpha)
- CHL1 (cell adhesion molecule L1 like)
- CIB2 (calcium and integrin binding family member 2)
- CLUL1 (clusterin like 1)
- CNIH1 (cornichon family member 1)
- CNTNAP1 (contactin associated protein 1)
- COASY (Coenzyme A synthase)
- COBLL1 (cordon-bleu WH2 repeat protein like 1)
- COPS7B (COP9 signalosome subunit 7B)
- COPS8 (COP9 signalosome subunit 8)
- CPSF7 (cleavage and polyadenylation specific factor 7)
- CRB1 (crumbs cell polarity complex component 1)
- CRK (CRK proto-oncogene, adaptor protein)
- DAXX (death domain associated protein)
- DCTN1 (dynactin subunit 1)
- DOCK2 (dedicator of cytokinesis 2)
- DOT1L (DOT1 like histone lysine methyltransferase)
- DPT (dermatopontin)
- EGR4 (early growth response 4)
- EPRS1 (glutamyl-prolyl-tRNA synthetase 1)
- ERG28 (ergosterol biosynthesis 28 homolog)
- ETF1 (eukaryotic translation termination factor 1)
- EVA1B (eva-1 homolog B)
- EXTL1 (exostosin like glycosyltransferase 1)
- FBN1 (fibrillin 1)
- FFAR2 (free fatty acid receptor 2)
- FGF14 (fibroblast growth factor 14)
- FGFR2 (fibroblast growth factor receptor 2)
- FHL1 (four and a half LIM domains 1)
- GABBR2 (gamma-aminobutyric acid type B receptor subunit 2)
- GAD1 (glutamate decarboxylase 1)
- GATA2 (GATA binding protein 2)
- GBX1 (gastrulation brain homeobox 1)
- GGNBP2 (gametogenetin binding protein 2)
- GUSBP11 (GUSB pseudogene 11)
- H2AC11 (H2A clustered histone 11)
- H2BC8 (H2B clustered histone 8)
- HESX1 (HESX homeobox 1)
- ILRUN (inflammation and lipid regulator with UBA-like and NBR1-like domains)
- IQGAP1 (IQ motif containing GTPase activating protein 1)
- ITGB4 (integrin subunit beta 4)
- JADE2 (jade family PHD finger 2)
- LSR (lipolysis stimulated lipoprotein receptor)
- MACF1 (microtubule actin crosslinking factor 1)
- MAPKAPK2 (MAPK activated protein kinase 2)
- NALF2 (NALCN channel auxiliary factor 2)
- NFIB (nuclear factor I B)
- NUP188 (nucleoporin 188)
- NUS1P3 (NUS1 pseudogene 3)
- OGFOD2 (2-oxoglutarate and iron dependent oxygenase domain containing 2)
- OGFOD3 (2-oxoglutarate and iron dependent oxygenase domain containing 3)
- OXA1L (OXA1L mitochondrial inner membrane insertase)
- PHKB (phosphorylase kinase regulatory subunit beta)
- PLP1 (proteolipid protein 1)
- PLS3 (plastin 3)
- PLSCR2 (phospholipid scramblase 2)
- PLXNA1 (plexin A1)
- POP4 (POP4 ribonuclease P/MRP subunit)
- PTK2 (protein tyrosine kinase 2)
- RASA1 (RAS p21 protein activator 1)
- RECK (reversion inducing cysteine rich protein with kazal motifs)
- RFX1 (regulatory factor X1)
- RIPOR1 (RHO family interacting cell polarization regulator 1)
- RPL39L (ribosomal protein L39 like)
- RTN2 (reticulon 2)
- SCARB1 (scavenger receptor class B member 1)
- SINHCAF (SIN3-HDAC complex associated factor)
- SLC29A1 (solute carrier family 29 member 1 (Augustine blood group))
- SLC3A2 (solute carrier family 3 member 2)
- SOD2 (superoxide dismutase 2)
- SPAG7 (sperm associated antigen 7)
- SPINK2 (serine peptidase inhibitor Kazal type 2)
- SRC (SRC proto-oncogene, non-receptor tyrosine kinase)
- SRGN (serglycin)
- SYPL1 (synaptophysin like 1)
- TAX1BP1 (Tax1 binding protein 1)
- TLE1 (TLE family member 1, transcriptional corepressor)
- TPD52L2 (TPD52 like 2)
- TRPM3 (transient receptor potential cation channel subfamily M member 3)
- TSPAN4 (tetraspanin 4)
- TSPAN6 (tetraspanin 6)
- VCAN (versican)
- VPS28 (VPS28 subunit of ESCRT-I)
- XBP1 (X-box binding protein 1)
- YRDC (yrdC N6-threonylcarbamoyltransferase domain containing)
- ZMYM2 (zinc finger MYM-type containing 2)
- ZNF783 (zinc finger protein 783)
- ZNF787 (zinc finger protein 787)
- ZNF79 (zinc finger protein 79)
- ZNF821 (zinc finger protein 821)
- ZNF83 (zinc finger protein 83)
- ZNF862 (zinc finger protein 862)
- ZNF91 (zinc finger protein 91)
- ZNHIT3 (zinc finger HIT-type containing 3)
- ZNHIT6 (zinc finger HIT-type containing 6)
- ZSCAN2 (zinc finger and SCAN domain containing 2)
- ZSCAN5A (zinc finger and SCAN domain containing 5A)
- ZSWIM1 (zinc finger SWIM-type containing 1)

Gene list: CPC006 SW948 6H-BRD-K92317137-10.0
